Gene set: MGS5 Rat extraocular v several muscles PMID 12832294
Species: Rattus norvegicus
Database: Enrichr library SysMyo Muscle Gene Sets
Study: PMID:12832294
Set type: genes differentially expressed in disease samples or models against controls
Resource: http://sys-myo.rhcloud.com/

Up-regulated or higher (13):
- Akap12 (A-kinase anchoring protein 12)
- Chrna1 (cholinergic receptor nicotinic alpha 1 subunit)
- Chrnd (cholinergic receptor nicotinic delta subunit)
- Chrne (cholinergic receptor nicotinic epsilon subunit)
- Fstl1 (follistatin-like 1)
- Mpz (myelin protein zero)
- Myh13 (myosin heavy chain 13)
- Myh2 (myosin heavy chain 2)
- Myh8 (myosin heavy chain 8)
- Pitx2 (paired-like homeodomain 2)
- Plp1 (proteolipid protein 1)
- S100a1 (S100 calcium binding protein A1)
- Scd (stearoyl-CoA desaturase)
